Organism: Homo sapiens
Source: Harmonizome dataset LINCS L1000 CMAP Chemical Perturbation Consensus Signatures
Set type: small molecule perturbation
Association: gene-small molecule associations by differential expression of gene following small molecule perturbation
Measurement: gene expression by L1000 assay

Increased expression (176):
APMAP, ANKZF1, HSPB3, DLG3, NAA11, VPS39, NUMA1, DCTN3, BLVRB, SAC3D1, COX8A, GSDMB, ATP5IF1, DCTN2, LRRC31, NARF, CDC25B, RBM42, SLC35E2B, H1-2, LMAN2, REPIN1, PYCR1, CYP1A2, HAUS5,
HIGD2A, ANKRD36, CIITA, CLASP1, PIK3R3, IK, PAFAH1B3, CBFA2T2, PSMB6, CDK5, C2, AAAS, TESK1, SCUBE3, TARDBP, CLEC4M, NUPR1, CPT1A, MBD4, RTL8A, PKD1, NAGA, CBS, TAFAZZIN, COX4I1,
GOLGA2, UBE2L6, PRR13, SLC6A16, GLG1, NCAPD2, NMU, ERCC5, OTUB1, SNF8, SEC13, NXPH4, THRA, BSCL2, ETHE1, SMPD1, SSBP3, EFNA4, TMSB15A, NDUFB2, SPSB3, ZNF214, FASTK, RGP1, TPX2,
GRIK2, HECTD3, RBM4B, CNTNAP1, ENTREP3, PSRC1, CALCOCO1, DCXR, CYLC1, ANKRD13C-DT, ETFB, H2BC21, SMAD5-AS1, GLUL, TOP3B, CAMK2G, FUT9, KIDINS220, ESPL1, SPG7, ITIH4, PIAS1, TDO2, PPIG, NEK2,
GSTK1, MRNIP, OS9, TYK2, PDK2, CLIC2, TMEM187, CDK11A, GPSM3, NIT1, ATP6V1F, TK1, POR, PTPN4, ZBTB48, TKFC, PEX11A, MACROH2A1, ZNF467, TBCB, HSD17B4, ECH1, HABP2, KDM1A, SH2D2A,
RAF1, CD81, BUB1B, MAGEA8, CHCHD2, PRPF8, P4HA2, PYHIN1, COLEC10, CLK2, NPHP4, ADAMTS3, WASF2, ZDHHC3, TXNIP, ZSWIM8, ST13, ARHGAP45, ESYT1, SNTA1, SLC30A4, CCR5, ENGASE, CCS, RAD21L1,
TCIRG1, FAM169A, TAT, CEP250, STIM1, CBX1, TCAF1, CACNA2D2, ABCG1, CTSF, ETNPPL, LILRB5, ZNF204P, PINK1, ACADVL, CFD, PCBP2, ELMO2, SND1, TNRC6B, KIAA0930, IFT122, PCDHGB6, MARCO, GPX4,
ZNF280B

Decreased expression (229):
FOS, CCNA2, NOC3L, CCN2, EGR1, WDR43, AMD1, URB2, DYNLL1, LIF, TTC27, GADD45B, ABCE1, MYC, NOP16, PPRC1, MCL1, TNFRSF12A, IER3, SLC25A32, RRP15, ALDH1A3, UTP14A, MAFF, SPRY2,
FOSL1, WDR3, PUM3, ATP6V0A2, BYSL, PLAU, PDGFA, NR4A1, WWTR1, KLF10, FHL2, NOLC1, DDIT3, MCMBP, HES1, DUSP5, PUS1, JUNB, ZNHIT6, PTRH2, CLCF1, NOP14, SFPQ, RPS6KA3, SMAD3,
TWNK, MTRR, DDX10, BRIX1, TM4SF1, THUMPD2, PXDC1, INAVA, SAMD4A, TACSTD2, SRPX2, BHLHE40, PAK1IP1, NDUFAF4, DKK1, SLC25A37, IER5, AEN, DUSP6, SPATS2L, FANCL, DUSP7, URB1, GCFC2, RGS2,
SLC35F2, TMEM33, IER2, NRIP1, ADGRL2, TGFA, AGO2, GRSF1, GTPBP4, MAK16, GNL3, TSR1, BAG5, PNO1, DDC, HNRNPAB, SYNCRIP, HMGCS1, SEH1L, BIN3, C12orf43, ARF6, SETD3, CRYBB3, GLS,
CDH6, SFN, NPAS2, IL33R, GRPEL1, TIPIN, EPHA2, LXN, YRDC, TRIM8, PLA2G2E, UBE2N, DIMT1, UTP20, FGFBP1, HBEGF, TSC22D2, CCDC59, EIF3J, RHOBTB2, ZNF202, SPRY4, LMCD1, RDH14, PHLDA1,
CDK17, SACS, HIF1A, CC2D2B, SLC20A1, PDLIM4, LAMC2, FASTKD2, GEMIN6, GEM, PUS7, HRH2, NFKBIE, CSF3, TDG, FLRT3, PPP1R15A, TIMCC, SERPINE1, BICC1, TSLIG3A, UPK3A, CDX4, TIMM9, IL1B,
MAP4K5, PLK2, PALB2, ODR4, MSH2, TNFAIP2, DDX21, DENR, NAMPT, MSANTD2, F2RL1, HYAL4, CA6, THBD, DNAJC2, VCAM1, CHD1, TFB2M, GPR3, ELK3, SLC6A14, CHSY1, ANKRD1, DKC1, CEP83,
B4GALT6, PFAS, EEF1E1, MAST4, AKT3, OCRL, RBBP8, CCDC85C, CCL2, CTNNAL1, PTPN12, NYX, DPH2, MAP4K3, TRMT61A, NOL11, WNT8B, CD93, TRIB1, IKZF4, NLE1, VRK2, INTS13, PLAT, CCT5,
LRRC32, SLC22A2, CDC42EP2, EGR2, PRMT3, NOP56, SNAI1, TMEM267, SMURF2, NPHS2, SRSF7, KPNA4, MEF2A, IDH3A, QTRT2, CDC42EP3, BRD7P3, NELL1, POLR3C, UTP11, DNAAF8, TNFRSF10B, GLRX2, NBN, MLH3,
DET1, OR1D2, MTMR2, EDN1

Gene list: BRD-K41717398
